Adora2b Deficiency mouse GSE19875 sample 547
Mus musculus, Enrichr library Gene Perturbations from GEO

Study: GSE19875
Set type: genes differentially expressed after knockdown, knockout, mutation or overexpression of the named gene
Resource: http://www.ncbi.nlm.nih.gov/geo/

Up-regulated or higher (291):
1200015M12Rik, 1200016E24RIK, 3930401B19Rik, Acaa2, Acadm, Acadvl, Aco2, Acot13, Actb, Actc1, Actg1, Actn2, Adh1, Afap1l1, Aldoa, Amd1, Apoo, Aqp1, Arf1, Asb2, Atf1, Atp2a2, Atp5f1a, Atp5f1b, Atp5f1e,
Atp5mc1, Atp5mc3, Atp5pd, B2m, Babam1, Bag3, Bckdha, Ccn2, Ccng1, Cct5, Cd151, Cd74, Cd81, Cebpb, Cisd1, Cish, Ckm, Coq10b, Coq7, Coq8a, Coq9, Cox5b, Cox6a1, Cox6a2, Cox6b1,
Cox6c, Cox7a2, Cpt1b, Cpt2, Crip2, Cryab, Cs, Csde1, Csnk2b, Cst3, Ctsb, Ctsd, Cyc1, Dbp, Decr1, Depp1, Dgat2, Dnaja2, Dstn, Dusp1, E430024C06RIK, Ech1, Echs1, Ecsit, Eef1a2,
Eef1g, Eef2, Eif4a2, Eif4ebp1, Emc2, Eno3, Entpd5, Errfi1, Etfb, Etfdh, Fam174b, Fau, Flot1, Fth1, Ftl1, Ftl2-ps, Gabarap, Gadd45g, Gapdh, Gatd3a, Ghitm, Glud1, Glul, Gm10221, Gm16374,
GM19558, Gm9790, Gmnn, Gmpr, Gnb2, Got1, Gpc1, Gpi1, Gpihbp1, Grpel1, Gsta4, Gstm2, H2-Aa, H2-Eb1, Hadh, Hadha, Hba-a1, Hbb-b1, Herpud1, Hopx, Hsp90ab1, Htra1, Ide, Idh2, Idh3a,
Idh3g, Ier3, Ifi205, Ifitm2, Iigp1, Immt, Iscu, Itgb1bp2, Bri3, Jund, Kcna5, Kcng2, Kdelr1, Laptm4a, Ldhb, Lmod2, Lonrf1, Lpl, Lrrc2, Lrrc8a, Lsm4, Ly6a, Ly6c1, Mccc1, Mdh2,
Mid1ip1, Mknk2, Mlf1, Mlip, Mmadhc, Mpc1, Mrfap1, Mrpl23, Mrpl4, Mt1, Mt2, Psap, Mybpc3, Myl2, Myl3, Myl6, Myom1, Myot, Nampt, Ndrg2, Ndufa10, Ndufa2, Ndufa5, Ndufa8, Ndufa9,
Ndufb3, Ndufb7, Ndufs1, Ndufs2, Ndufs5, Nedd4, Nfe2l1, Nfkbia, Noct, Nr1d2, Nr4a1, Nrap, Oat, Oaz1, Oaz1-ps, Obscn, Ogdh, Pde4dip, Pdha1, Pdk4, Pebp1, Pfkm, Pgam2, Phlda1, Phyh,
Pkm, Plac9, Plbd1, Plin4, Pnp, Polr2m, Ppa1, Ppia, Ppif, Ppp1ca, Ppp2r3a, Prdx3, Prdx5, Prdx6, Prxl2b, Psmb7, Psmc5, Psmd14, Psme1, Psme2, Pygb, Pygm, Reep5, Retreg1, Rgcc,
Rhob, Rhobtb1, Rpl10, Rpl22l1, Rpl23a, Rpl35a, Rpl36a, Rpl3l, Rpl6, Rplp0, Rps12-ps24, Rps18-ps6, Sdha, Sdhb, Selenow, Serping1, Sgk1, Slc25a11, Slc25a3, Smyd2, Snu13, Sod2, Xdh, Sparc, Sparcl1,
Sqstm1, Sspn, Ssr3, Strap, Suclg1, Suclg2, Tacc2, Tcap, Me1, Tcim, Tcp1, Tecr, Tfb2m, Thbs1, Timm10, Timm23, Timp3, Tinagl1, Tle5, Tmem147, Tmem223, Tmem38a, Tmsb4x, Tnnc1, Tpt1,
Trim54, Tsc22d1, Tuba1b, Tuba4a, Uba52, Ufc1, Uqcrb, Uqcrc1, Uqcrfs1, Usp2, Vcp, Vdac2, Vegfb, Vim, Vti1b, Wfs1

Down-regulated or lower (309):
1110002E22Rik, 2310022B05Rik, 2410004B18Rik, Acta1, Acta2, Actr3, Adh5, Adprhl1, Ahsa1, Aifm1, Ak1, Akr1a1, Akr1b1, Alas1, Aldh6a1, Ankrd1, Ankrd23, Aplnr, Apoe, Art3, Atp5me, Atp5mf, Atp5mj, Atp5mk, Atp5pb,
Atp6v1f, BC094435, Bloc1s1, Bnip3, Calm1, Calm2, Capns1, Carnmt1, Cav3, Cct6a, Chchd2, Chchd3, Chordc1, Clasp1, Cnep1r1, Col4a1, Col4a2, Cops9, Corin, Cox19, Cox20, Cox4i1, Cox7a1, Cox8b, Crip1,
Csrp3, Cyfip2, Drap1, Dsp, Dynlrb1, Dynlt1a, Eci2, Edf1, Egln3, Eif1, Eif3i, Eif3k, Elob, Erdr1x, Ero1a, Fabp3, Fabp5, Fam162a, Fam43a, Fermt2, Fh1, Fhl1, Fhod3, Fos, Fuca2,
Ginm1, Gja1, Cycs, Gm10268, Gm10709, Gm12191, Gm12508, Gm13363, Gm3150, GM3601, Gm4354, Gm5805, Gm6402, Gm6788, Golga7, Gpx1, Gpx3, Gramd4, Gsn, Gstp1, Gyg1, H2ac25, H2bc22, H2bc4, Hacd1,
Hcfc1r1, Hint1, Hipk3, Hmgn1, Hsd17b10, Hsp90b1, Hspa5, Hspb1, Hspb6, Hspd1, Hspe1, Idh3b, Ifi27l2a, Ifitm3, Immp1l, Irs1, Jtb, Kdr, Klhl30, Lamtor5, Laptm4b, Lgals1, Lilrb4a, LOC100044627, LOC100048552,
LOC100503721, LOC100505088, Lpin1, Lynx1, Lyz1, Lyz2, Magoh, Malat1, Manf, Map1lc3a, Map1lc3b, Mavs, Mcee, Mcur1, Mdh1, Mettl14, Mff, Mgp, Micos13, Morf4l1, Morf4l1-ps1, Mrpl22, Mrpl30, Mrpl33, Mrpl39,
Mrpl55, Mrps16, Mrps21, Mrps24, Myl1, Myl12a, Myoz2, Naa20, Naca, Ndfip1, Ndrg4, Ndufa1, Ndufa12, Ndufa3, Ndufa6, Ndufa7, Ndufb10, Ndufb11, Ndufb4, Ndufb6, Ndufc1, Ndufs6, Ndufs7, Ndufs8, Ndufv2,
Ndufv3, Neat1, Nek9, Nexn, Nnt, Nppa, Nppb, Nrp1, Nsfl1c, Oxct1, Pacsin2, Paics, Paip2, Pdcd5, Pgk1, Pkig, Plaat3, Plin5, Pln, Ppib, Ppp1cb, Ppp1cc, Ppp1r14c, Ppt2, Prdx1,
Prmt1, Prpf19, Psmb4, Ptgds, Pttg1, Qki, Rab4a, Rab7, Rabac1, Rangrf, Rap1a, Rbm20, Rheb, Rnf128, Rnf187, Romo1, Rp9, Rpl13, Rpl13a, Rpl14, Rpl15, Rpl17, Rpl17-ps10, Rpl18, Rpl18a,
Rpl19, Rpl27a, Rpl28, Rpl3, Rpl31-ps12, Rpl34, Rpl35, Rpl37a, Rpl37rt, Rpl39-ps1, Rpl41, Rpl7, Rpl8, Rplp2, Rps10, Rps11, Rps12, Rps13, Rps14, Rps20, Rps21, Rps24, Rps27a, Rps27l, Rps27rt,
Rps28, Rps29, Rps6, Rps6-ps4, Rps7, Rps8, Rrad, Rras2, Rtraf, S100a11, Sar1b, Sash1, Sdhaf4, Selenop, Sem1, Septin7, Serf2, Serpinh1, Slc25a4, Slc25a46, Slc25a5, Slc38a2, Slc41a3, Smdt1, Snrnp27,
Snrpd2, Snrpe, Srp14, Srp19, Srsf5, Ss18l2, Sult1a1, Tax1bp3, Tcp11l2, Tead1, Tfrc, Tma7, Tmem126a, Tmem256, Tmem70, Tnnt2, Tob1, Tomm6, Tpi1, Trappc2b, Trdn, Trim63, Ttll1, Ttn, Tuba8,
Ubald2, Ubc, Ubxn2a, Unc45b, Uqcc2, Uqcr11, Vdac3, Vegfa, Ybx3
